Set: CPC012 NEU 24H-BRD-K00816165-10.0
Species: Homo sapiens
Database: Enrichr library LINCS L1000 Chem Pert
Set type: genes differentially expressed after treatment with a drug or compound
Resource: https://clue.io/

Up-regulated or higher (30):
- ABHD2 (abhydrolase domain containing 2, acylglycerol lipase)
- AP1M2 (adaptor related protein complex 1 subunit mu 2)
- ASPN (asporin)
- ATP2B1 (ATPase plasma membrane Ca2+ transporting 1)
- ATP6V0E1 (ATPase H+ transporting V0 subunit e1)
- ATP8A2 (ATPase phospholipid transporting 8A2)
- CCHCR1 (coiled-coil alpha-helical rod protein 1)
- CCNF (cyclin F)
- CDK8 (cyclin dependent kinase 8)
- CREB3L1 (cAMP responsive element binding protein 3 like 1)
- DDX52 (DExD-box helicase 52)
- DHRS12 (dehydrogenase/reductase 12)
- DKK3 (dickkopf Wnt signaling pathway inhibitor 3)
- EML4 (EMAP like 4)
- G3BP1 (G3BP stress granule assembly factor 1)
- GLRX5 (glutaredoxin 5)
- GNAI3 (G protein subunit alpha i3)
- GOLGA1 (golgin A1)
- HEMK1 (HemK methyltransferase 1, mitochondrial release factors N(5)-glutamine)
- HERC6 (HECT and RLD domain containing E3 ubiquitin protein ligase family member 6)
- HLF (HLF transcription factor, PAR bZIP family member)
- HLTF (helicase like transcription factor)
- INTS3 (integrator complex subunit 3)
- ITGB5 (integrin subunit beta 5)
- ITGB6 (integrin subunit beta 6)
- IVD (isovaleryl-CoA dehydrogenase)
- MRPL24 (mitochondrial ribosomal protein L24)
- PTPN6 (protein tyrosine phosphatase non-receptor type 6)
- TBC1D9B (TBC1 domain family member 9B)
- TOMM70 (translocase of outer mitochondrial membrane 70)

Down-regulated or lower (45):
CD84, CD3E, TGM3, ALDH6A1, PUM2, BDH2, ASF1A, EFNB2, UBE3B, CYP51A1, TALDO1, ITGB4, BMP10, ADAM28, AUP1, CLDN15, HOXD10, DNAJB2, SKIC2, FOXD2, CASP1, NCK1, FKBP14, CTSD, FGA,
DCP1A, DOP1A, GNPAT, CDC25B, EHBP1, ATP8B2, CNOT4, CCDC40, CASP6, GNA11, ASPH, CRYZ, LAMP5, EXT1, GJB3, ILF3, ACKR4, MAPK13, CSF2RA, ST7
